# CPC006 HCC515 24H-geldanamycin-10.0

Organism: Homo sapiens
Source: Enrichr library LINCS L1000 Chem Pert
Set type: genes differentially expressed after treatment with a drug or compound
Resource: https://clue.io/

Up-regulated or higher (92):
ABHD2, ABI2, ADCYAP1, AGPAT5, AKR7A2, ALPG, AMOT, AP2S1, ASPN, AURKA, B4GALT6, BAZ2A, BBLN, BSPRY, C11orf71, CACNA1D, CBFA2T2, CBLL1, CCDC59, CD40, CDC14A, CENPC, CFAP410, CHST5, CNTN1,
CNTN2, CNTN5, COPS8, CRTAP, CUL5, DICER1, DNAJC6, DVL1, EHD2, EI24, EML3, ENSA, EPS15, FAM120A, FAM13B, FBXO24, FFAR2, FGA, FGF12, FNBP1, GAPDH, GOSR1, GPER1, GPX3, HBB,
HIGD1B, HNRNPA3, HSP90B1, HSPH1, IFT81, IGHM, INVS, JUN, KIR3DL1, KLHL26, LCP1, LHX1, LMF2, MAP2K5, MELK, MNAT1, MYDGF, NAXD, NFATC4, NPRL3, NREP, PRCP, PTGDR, PTK2B, PUS7L,
RENBP, RITA1, RNF34, RPA2, RPA3, SNX11, STEAP1B, STIMATE, TAOK2, TCF12, TJAP1, TMEM132A, TMEM161A, UBE2L6, UBE3B, USP6NL, ZNF586

Down-regulated or lower (182):
ABCA5, ABCA6, ACSBG1, ACTG1, ADAM20, ADAMTS7, ADAR, ADCK2, ADCY2, ADGRA2, ADGRB3, ADGRE3, ADSL, AGTR1, AGTR2, AKT1, ALAD, ALOX12, ALOX12B, ALX3, AMBRA1, AMD1, AMDHD2, ANK2, ANO10,
AP1S2, APOA1, APOE, APP, ARAP3, ARHGAP19, ARHGAP26, ARL1, ARL2, ARL4D, ASNS, ASTN1, ATP2C1, ATP6V1D, ATP8B4, BACH1, BAHCC1, BCL6, BFAR, BHLHE40, BICC1, BRAP, BTN2A2, C10orf95, C7,
CA4, CACNA1A, CACNB2, CACNG4, CALD1, CALU, CAPG, CARMIL1, CASK, CCL5, CD36, CDC40, CDC42EP3, CDCP1, CDK5RAP3, CDK8, CDKN2D, CHRNA4, CIAO3, CIZ1, CNOT4, COL18A1, COX5B, CPNE6, CREB1,
CRNN, DCAKD, DDOST, DDX18, DDX31, DICER1, DLEC1, DOCK6, DPAGT1, EED, EIF2B3, EIF4EBP1, ELOVL5, ENDOU, EPS8L2, F11R, FAM149A, FAM149B1, FAM153A, FAM50A, FOLH1, FOLR1, FST, FYN, GABRG2,
GAS7, GATA1, GFRA3, GINS3, GIP, GLP2R, GPATCH1, GPX1, GPX7, GRIA3, GTF2E2, GUCY1A2, H2AC4, H2AC6, HDAC6, HEBP1, HEMK1, HES1, HLA-DRA, HLTF, HOMER2, HPCA, HTR5A, IKBKE, IL4R,
IPO7, ITFG1, KHDC4, KIF14, KRIT1, LHX2, MBTPS1, NABP2, NOSIP, NPR2, NR1H2, NR3C1, NTRK2, NUBP2, OGT, PAFAH1B1, PAFAH1B3, PLCB3, PLEKHH3, POLR1HASP, PPP1R7, PROS1, PSMG1, PTPRC, PXN,
RAB31, RAB3GAP2, RFC2, RFX5, RPL10L, SACK1E, SH3BP5, SLC37A4, SMC4, SMNDC1, TERF2IP, TFAP2A, TGFBR2, TNFRSF25, TOR1A, TPD52L2, TRAM2, TSPAN4, UTP25, XBP1, ZNF839, ZNF84, ZNF93, ZNHIT1, ZNRF4,
ZP2, ZPBP, ZRSR2, ZSCAN12, ZSCAN16, ZYX, ZZEF1
